Gene set: GPRC5C knockdown 96h MCF7
Species: Homo sapiens
Database: Enrichr library L1000 Kinase and GPCR Perturbations
Set type: genes differentially expressed after knockdown, knockout, mutation or overexpression of the named gene
Resource: https://clue.io/

Up-regulated or higher (300):
ABCD2, ABL2, ACSBG2, ACTG1, ACTL7B, ACVRL1, ADAMTS12, ADRA1A, ADRA1D, ADRB1, AFDN, AKAP8, ALX4, ANKRD7, ARHGAP28, ARHGEF15, ARMC9, ASB4, ATP6V0A4, ATXN3L, ATXN7L1, AVPR1A, BICRAL, BRAP, BTBD7,
BTG4, C5AR2, CA7, CACNA1B, CACNA1E, CAMK4, CAPN11, CBFA2T2, CBL, CCDC134, CCDC82, CCL23, CDADC1, CDK5R1, CDKL2, CEP104, CFAP46, CHRM4, CHRNA4, CHRNB3, CHRNB4, CLEC4E, CNGA1, CNNM2, CNOT1,
CNOT4, COX6C, CPS1-IT1, CRHR2, CRYBA1, CSN1S1, CSN2, CTAGE11P, CXXC4, CYLC1, CYLC2, DDX4, DENND2A, DISC1, DKFZP434C153, DKFZP547G183, DNAH6, DNAI2, DNAI4, DNAJC28, DOC2A, DOK3, DOP1A, DSTYK, DTNB,
DUSP21, EDA, EEA1, ELOB, EMILIN2, EPB41L4A, EPB41L5, ESRRB, EXOC7, FAM106A, FCAR, FETUB, FGF22, FGF8, FIG4, FRAS1, FSCN3, GABRA4, GALR2, GDF11, GFOD3P, GK2, GLP2R, GLRA1, GNAS,
GNAT1, GNAT2, GPR137, GPR173, GRIA3, GRID2, GRIN2A, GRK4, GRSF1, GSG1, GUCA2B, H3-4, H4C1, H4C7, HCRT, HHLA1, HPS1, HTR1A, HTR4, HYDIN, IL19, IL1RAPL2, IL23A, IL9R, INSL5,
INSL6, IRGC, JMJD6, JUN, KCNC4, KCNE1, KCNE2, KCNK13, KDM6B, KIF17, KIF25-AS1, KIR2DL1, KIR2DL3, KLHL35, LBX1, LDHAL6B, LINC01558, LLPH, LOC100507164, LOC389906, LOC400084, LOC441601, LRIT1, LRRC23, LRTM1,
LUZP4, MAGEL2, MCF2, MECP2, MED12, MIER2, MINK1, MLNR, MPP2, MROH7, MTHFD2, MYCT1, NAA40, NACA2, NFRKB, NPBWR2, NPY6RP, NR5A1, NRDE2, NSUN7, NTSR2, NXPH3, OCM2, ODF1, OMP,
OR10H2, OR10J1, OR11A1, OR1G1, OR5I1, OR7A10, OR7E19P, OSBPL7, OSGIN2, PCDHGC3, PCGF1, PDCD1LG2, PDHA2, PDHX, PER1, PFDN6, PGK2, PHF24, PHF7, PIK3R3, PKD2L2, PKM, PLA2R1, POM121L2, POU3F3,
PPARD, PPIEL, PPP2R5E, PPP4R2, PQBP1, PREPL, PRKACA, PRKACG, PRKCE, PRM1, PRM2, PRR14L, PSORS1C1, PTPRJ, RAB35, RAB7A, RBBP9, RBMXL2, RCVRN, RNF17, ROPN1B, RPIA, RPL29, RPL3, RPS27A,
RPS6KA6, RRN3P1, RSPH14, RUBCN, RUNX1T1, SCRT1, SETD2, SIGLEC8, SIK3, SLC20A2, SLC38A7, SLC5A4, SLC9A3, SLIT1, SMCP, SMG7-AS1, SMIM2, SMR3A, SMR3B, SPMAP2, SPTBN5, SRD5A3, SRPK2, SSTR1, SUGP1,
SUMO2, TAOK2, TAS2R7, TBX1, TECPR2, TET3, TLK2, TMLHE, TNN, TNP2, TPT1, TRIM48, TRIP11, TRIP4, TRPC5, TRPM1, TRPM6, TSBP1, TSGA10, TSKS, TTC22, TULP2, UBE2O, UBQLN3, UFC1,
UPF3A, UQCRB, USP2, USP27X, USP29, UTF1, VENTX, VENTXP1, VPS35L, VPS53, WNT1, WNT6, ZHX3, ZKSCAN8, ZNF205-AS1, ZNF214, ZNF335, ZNF407, ZNF440, ZNF460, ZNF471, ZNF701, ZNF749, ZNF778, ZXDB

Down-regulated or lower (300):
OCLM, NCLN, ZMYM2, BMP1, LOC646934, UCP3, PRKCA, TRGV5, ULBP1, PRDM11, MUC3A, LRPAP1, RGR, CENPO, RRH, NCKIPSD, ZNF639, MIOS, KNL1, RPL27, NRIP1, IFNA5, PLAA, VDAC1, ZC3H7B,
AMN, MIF, POLG, NTN3, LOC100294145, RPS18, EXOSC1, RPS27, ZNF362, OR1D2, SLC39A2, PKD2L1, RPL23A, TMPRSS5, LRRC14, ASB7, RBP3, MC5R, MMP25, YIPF4, DNPEP, MUC3B, MPPE1, NFKBIB, SLC35C1,
MAGEB3, LRCH4, KHK, UGGT1, C2CD2L, RIN1, APOC4, RUNX2, PSTPIP1, TCF3, PIGO, PHC3, RPLP1, GJA9, PEX3, STUB1, SLC30A5, PYHIN1, PBOV1, PLA2G3, HNF4A, ACBD4, TRIM15, LHX1, SLC25A40,
RRAGA, ARR3, DRICH1, TNR, PRX, CDH15, DNAJA3, CD40LG, PTGES2, RPS15A, RGSL1, HGC6.3, S1PR2, AOC4P, WDR76, RPL30, STMN3, KCNAB3, RPL34, RPL41, AFF2, CDC7, MTMR10, KIAA1614, SHMT1,
NOS1, PPIA, USP33, WIPI2, DCLK2, RDH8, ERCC2, CEACAM3, IKBKG, MDC1, SLC75A1, ZNF484, RPS7, MIA2, MRPL52, PCDH1, KCNK7, PRSS53, ZBTB7B, RPS10, INTS1, ADCY10, TRMT61A, JAK3, TCP10L,
ECH1, PDGFA, NEUROG1, MEPE, TINF2, CNTN6, E2F2, CACNA1S, RCE1, RFPL3, C2orf72, HAUS5, NEDD4, NEUROD2, KCNC2, ZNF197, NRL, ATAD5, SLC39A9, NPY2R, CNGB3, NPHP1, CXCR1, GSTCD, KYAT1,
LOC100131510, CHAF1B, NUBPL, WNT8B, IKZF4, SLC19A1, P2RY6, ARIH2, RAF1, GPR32, ID2B, CDH22, LOC100130741, CTRL, NECTIN1, TIAL1, ALG6, BRMS1, VPS54, LINC01711, GLP1R, ASIC2, MLL4, PIGB, GVINP1,
RCC1L, RPL5, LINC00652, YTHDC2, ACOT9, CELA2B, COLQ, GABPA, RPS13, OPRM1, MRPS18B, IGHG1, IFNA6, LPCAT3, THAP3, BICD1, CDC14B, DAB1, RPL39, BRF1, BRD7P3, CPN2, GIPR, TBL1Y, MGAT5,
C1GALT1, RPAP1, TULP1, PKN2, ITGB3, CRB1, MAGOHB, LOC730227, POLR3F, MKRN2, PLA2G12A, ZFHX2, L2HGDH, ECE2, CRYGD, PSPN, ANXA2P3, HPS6, KIFC3, YIF1B, NT5M, ANKRD36BP2, GRIN2B, KCNH4, CDK13,
CYP2R1, C1orf159, CNGB1, RPS29, CFAP410, DONSON, RPL23AP53, DIAPH1, OTUD7B, SLC33A1, TBX6, RPS3A, OR3A2, RPS12, RPL9, LAG3, RPS2P45, GPATCH4, FLJ11710, OGFR, SLC34A1, GUCA1B, INF2, CLTB, OR1F2P,
ACSM1, RBFA, TRAPPC9, SERGEF, SLC25A46, TRBC2, CYP2A7P1, CADM3, POU6F1, CHRD, STAMBPL1, SLC24A1, KRT8, SPDEF, ZFP64, GP6, HAP1, C3orf36, ODAD2, HTR1E, SLC25A6, DPH5, OTULINL, SIX5, ERCC8,
RTEL1, GP2, RPL32, CGREF1, ABCG4, ELK4, TRIB3, RPSA, BICC1, DLD, PCBP3, CR1, AMACR, SAP30L, PAX4, PCCB, FAM224A, RIMS2, PPM1A, FAM66D, NEUROD4, URB1, LIM2, RER1, SH3BP2
